# RIMKLA

Organism: Homo sapiens
Source: CM4AI KOLF21J CRISPRi Gene Perturbation Atlas, Harmonizome

Up-regulated genes (261):
ADI1, UQCRB, SCAMP5, OR56B2, LRRCC1, SMIM31, SFTPB, SBSN, KCTD4, VAT1L, GNG10, PRTN3, PRRT4, EFR3B, PARP4, ZNG1A, SMIM5, UBE2NL, DYNLT4, AQP7, TAS2R5, ZBED6, CLDN16, HEATR9, GLOD5,
SLC5A12, POLR2K, USP3, BARX2, DLX3, CGAS, VWC2L, IZUMO3, PEX14, GRAP, OR9H1, C9orf50, C1QL2, TGFBR1, SEPTIN12, MAMDC4, TMEM235, SLC9A3, RNF227, RNASE6, ST6GALNAC1, TAF6, AVPR1B, CDHR4, EGR1,
TMPRSS11A, RDH16, CIB3, H4C13, SHCBP1L, ABHD1, IP6K1, KCNT1, MLH1, OR2AT4, CNN2, ABI3BP, CCL17, ARHGEF2, THEMIS, FBXL2, KRT222, CD27, PARP11, CHIT1, POU3F2, VSX2, LUZP1, TXLNB, CCP110,
CCDC7, PRAM1, C14orf132, NFS1, HEATR4, GPR149, CFAP45, DTYMK, PNMA8B, WFDC13, PCDHGB1, AJM1, HLA-DOB, ADAMTSL5, JSRP1, NPIPA5, TBX3, UGT1A8, CAGE1, ANKRD53, IRX4, CD274, HORMAD1, SOCS2, TTC9B,
BLTP2, PIK3R6, DDX6, NOS3, BFSP2, TMEM215, KCTD7, MTNR1B, SYNPO2L, STYXL2, MUC6, UBE2V2, TFPI, CELA1, PLEKHG7, RSPH10B2, GAGE10, FHL5, FKBP1C, NAT2, RAB41, BATF, NCEH1, MAGEB6, ADAT3,
TGM7, TNFRSF19, GDPD3, ANGPT4, PDCD1LG2, CPSF2, KCNS1, CTSW, ADRA2A, SP7, AVP, CTXN2, LGALS14, TPRKB, CLHC1, POU1F1, IZUMO4, HIGD1C, PLGLB1, APOA5, BSND, FAM186B, DLX2, JCHAIN, FIBCD1,
C1orf87, KCNA4, PEAR1, HTR4, NOX1, KRABD1, CRX, RHCG, PCDH20, CFAP276, CEP152, FUCA2, IGF1, POSTN, CDH23, PCDHGB4, SLC24A5, TNFSF15, ZPBP, SLC26A9, ADIRF, DNAJB14, PGA3, FZD1, SLC39A5,
SPMIP10, ANKRD65, KMO, RLF, TMEM100, CFAP53, TRIM60, TOP6BL, RGPD4, SNTG2, RNF4, CAPN14, LAX1, LAMB3, IFT140, BHLHE41, ITIH6, GMNC, NUTM2A, GYPB, LY86, KRT80, FANCM, HIP1R, FOXA2,
SPOP, CHTF8, SHMT1, SSTR5, SLC38A10, TAS2R31, TAS2R13, SLC7A4, SV2C, PNLIPRP2, KCTD19, OTOP2, OVOL1, SELE, TPPP, MAGEA2B, RNASEL, TCF24, TSPAN6, SHISA8, KCNH3, FGF21, KLK11, MICAL2, TRPA1,
OTUD6A, NPM3, IL18R1, AANAT, ANGPTL6, HRH3, ZC3H11C, HLA-DQB1, ABRA, IYD, GABRR2, H1-6, CFAP141, LRRC70, SLC7A9, NMUR2, KIAA1210, ZP1, CPB1, KLHL35, ZC3H11D, GCSAM, ADGRG7, BOK, PPP1R3G,
RORC, PAG1, TBX1, ADAM29, PTPRJ, WDR75, ABCC11, MYO16, IST1, IL2RB, RBBP8NL
